# CPC013 HT29 6H-BRD-K72703948-10.0

Organism: Homo sapiens
Source: Enrichr library LINCS L1000 Chem Pert
Set type: genes differentially expressed after treatment with a drug or compound
Resource: https://clue.io/

Up-regulated or higher (12):
ARMH3, CCL22, CALM1, DNAJC6, ATN1, CRYZ, OXCT1, APOOL, CASKIN2, CDC14A, GABRA4, RANBP9

Down-regulated or lower (9):
- AURKA (aurora kinase A)
- CARMIL1 (capping protein regulator and myosin 1 linker 1)
- COPZ1 (coat protein complex I subunit zeta 1)
- DDIT4 (DNA damage inducible transcript 4)
- DSG2 (desmoglein 2)
- FAM149B1 (family with sequence similarity 149 member B1)
- LSM14A (LSM14A mRNA processing body assembly factor)
- SH3BP5 (SH3 domain binding protein 5)
- TIMM9 (translocase of inner mitochondrial membrane 9)
